CPC013 MCF7 6H-BRD-K97764662-10.0
Homo sapiens, Enrichr library LINCS L1000 Chem Pert

Set type: genes differentially expressed after treatment with a drug or compound
Resource: https://clue.io/

Up-regulated or higher (50):
ABCC5, ACP1, ADH5, ARHGAP28, C1orf56, C2CD5, CCR3, CDH3, CIZ1, CLTA, CPD, CPNE6, DSG2, EHBP1, EP400, EPB41L1, EPN2, GRID2, IDH3A, IKBKB, KIAA0753, LZTS1, MAP2K3, MAP4K5, NAXD,
NPHP4, OGT, P2RY14, P2RY2, PAX4, PLSCR2, PLXNB1, PNOC, PODXL, POLR2J, POLR3F, POU3F2, PPP1R9A, RBCK1, RFPL2, RIMS2, RPL31, SLC29A1, SLC30A10, SNCA, SOD2, SRC, SRPK3, TRIM13, ZNF468

Down-regulated or lower (15):
ABCF3, ALX3, AMIGO2, ARHGAP25, CEACAM1, DHRS2, DNAAF2, DNAJC2, DNAL4, DSCR4, HSPH1, ICAM3, NCK2, NOSIP, RAI14
